Set: PXYLP1
Organism: Homo sapiens
Source: Harmonizome dataset CM4AI KOLF21J CRISPRi Gene Perturbation Atlas
Set type: gene perturbation
Association: gene-gene perturbation associations by differential expression of gene A following perturbation of gene B
Measurement: gene expression by RNA-seq
2-phosphoxylose phosphatase 1 (NCBI Entrez Gene Database, 92370)

Increased expression (221):
RNF17, OR2J2, PAX6, SLC16A8, TUBB1, NEU4, TNFAIP3, OTUD6A, NOTUM, WT1, PCDHB6, PON1, STKLD1, CD5, LURAP1L, FGD2, CDH5, AKAP14, IZUMO3, OR8A1, GUCY2F, FSCN2, TMEM72, TDO2, EMCN,
ACADL, GHRH, PASD1, C5orf46, ASCL5, TMEM88, IL18R1, ABCA6, MAS1, KHDC3L, CPB1, CPB2, KIF2B, CRYGN, SLC37A2, TAS2R10, MYO16, GREM1, LTC4S, LOC114841035, SELE, GIPC3, PTH1R, ST6GALNAC1, CCER2,
MYH3, DNAAF1, RSPH4A, PHF24, VSIR, MYOCOS, SPDYE8, LOC124903233, H3-7, SMIM35, LHFPL7, UBE2L5, CATSPERZ, JAML, TMPRSS7, PAPOLB, MYEOV, CLEC3A, IRF8, LGALS7B, TUBA3E, ARL5C, OAS3, ACTL8, ZNF98,
SP140, SPDYC, NPIPB7, GPR37L1, IMPG2, MAGI1, TBX10, GATA6, PCDHGC4, PXDC1, ASIC3, RNF151, AMDHD1, CH25H, MAMLD1, C2CD4A, SERPINA5, KCNN4, ISL2, SSC5D, SIAH3, PATE4, COL6A5, C16orf78, CD53,
PPP1R14D, LCT, CDC20B, HCRT, SERPINB10, CXCR6, LRRIQ3, RNASE11, GOLGA6B, FAM135B, KLK2, RGS8, RBBP8NL, SRBD1, SLC25A31, IGIP, ABLIM3, KCNA7, SMPD3, UPK1A, AKR7A3, SOSTDC1, CALR3, MESP1, CLEC9A,
HTR1B, AGAP2, SIGLEC11, B4GALNT1, GPR68, PRTN3, PHOX2A, PCDHGB2, DBX2, THEM5, HGFAC, CLCNKA, LRRC38, LAMP5, OR9Q1, OR14A16, ZMYND12, POTEF, ADIRF, RUFY4, ACSM1, ALAS2, APOB, TEX38, SLX1A,
OR10G3, VAX2, PPEF2, APOF, C5AR2, CRYBA4, PRB3, GSTM2, SCART1, FGF20, ARL4D, TCF24, PKD1L1, NTMT2, PKP2, MRPL28, MRPS25, AFF1, TFAP2E, BZW2, TRIM73, HSPB8, CLDN1, RFX1, KCNN2,
SORT1, ANKRD23, HEMK2, TPPP2, NEDD4L, TMEM43, ASF1B, CNTNAP5, LGI2, TAPBP, CRTC3, PPP4R2, SLC2A9, PRXL2B, POPDC3, PLXNB1, ELP1, STK3, ZNF630, ARID1B, ABCC9, BCL6, HIGD1A, CD36, ZNF57,
DARS2, PIK3C2B, PRAM1, CHL1, ARRDC2, LRRC3, MRTFA, BLTP1, CHRNA7, TBC1D23, FXR2, RNF168, MTX1, JMJD4, RIC8B, TRPC6, GNAI3, STK32B, FGFR2, NUP107, DENND2C

Decreased expression (100):
CHRNA4, FLOT2, MLIP, ATP10A, LSM6, FAM216B, GNAT2, ORAI1, C6orf52, FCGBP, NIPSNAP3B, OR56A4, EVPL, GRIN1, CLCF1, ZNF471, KPNA7, MS4A12, FLNC, SLITRK3, OTOGL, MUC19, NDRG1, CLUL1, CSP2,
CSF1R, SYT15B, DUSP13B, TMEM238L, CIMAP2, SPMIP10, SPATA9, CPED1, TMEM229B, BBS5, CALCA, GGACT, ACTN4, OSBP2, RPH3AL, MAGT1, NIT1, ANKS6, ZNF426, DHX32, EEF1A1, PLXNA3, NDUFAF7, HIF3A, TIMM8A,
MAD2L2, AK6, CENPA, C22orf23, DKKL1, NSDHL, ETFDH, GJD3, UNC93B1, HSPA5, NOAZFP, PXYLP1, ESYT3, PPCS, ZNF708, H1-10, TECTA, CFAP36, PEX12, PCSK2, PEX11A, CD58, MED18, ADPRS, COX17,
SERINC5, RPL7A, HIPK1, ZNF580, NDUFA6, KLHL3, CRPPA, CRTAC1, POU3F4, ZNF33A, LAMTOR5, RNF34, ZFP90, MARCHF6, PTGFRN, SH3GLB1, RBL2, SORCS3, TMEM87B, MTCL3, SANBR, ZBED8L, NDUFA3, CCNG1, PSPH
